# BRD-K66254772_-666_HT29_6.0_h_10.0_um

Organism: Homo sapiens
Source: Harmonizome dataset LINCS L1000 CMAP Signatures of Differentially Expressed Genes for Small Molecules
Set type: small molecule perturbation
Association: gene-small molecule associations by differential expression of gene following small molecule perturbation
Measurement: gene expression by L1000 assay

Increased expression (33):
1060P11.3 ADM AKR1B10 AKR1C1 AKR1C2 APOBEC3B CBR3 CDKN1A COL1A1 COL3A1 CTSZ CXCL10 DDIT4 DNAJB1 FOSL1 GCLM HMOX1 HSPA6 HSPH1 JUN KLF10 MAFB MAPK6 MFAP3L NQO1
PLIN2 PPP1R15A SFN SLC7A11 TNFAIP6 TUBB2A UGDH XBP1

Decreased expression (15):
C7, CDC42EP3, CHRDL1, CYP3A5, DKK3, HOXA10, MYH11, MYRF, PCP4, PLN, PTGS2, RGS1, RGS2, RGS5, SOX4
